# Tadalafil_A-172

Organism: Homo sapiens
Source: Harmonizome dataset Tahoe Therapeutics Tahoe 100M Perturbation Atlas
Set type: drug perturbation
Association: gene-drug perturbation associations by differential expression of gene following drug perturbation
Measurement: gene expression by RNA-seq

Tadalafil perturbation in A-172 cell line (Tahoe Therapeutics)

Increased expression (100):
TRIO, ABCA1, IGFBP3, SERPINE1, AUTS2, ADAMTS6, AKT3, ZC3HAV1, ZFP36L1, AHNAK, ATP13A3, DYRK1A, CDH13, TMSB10, BHLHE40, MSI2, COL8A1, ELL2, DLG1, ABI3BP, WTAP, MAP4K4, SDK1, ANKRD11, WAC,
FNDC3B, IFIT3, SOD2, KCNQ5, ADAM17, ZEB1, NT5C2, KLF7, FGF13, P4HA2, RABGEF1, TFG, ZEB2, MB21D2, LPCAT2, SERPINE2, GULP1, CYLD, ARL15, MED13L, KMT2C, CD109, PGK1, RICTOR, RNF145,
DENND5A, CRIM1, KDM6A, FHIP1A, SLC39A11, ENO2, FMNL2, MMAB, LRRFIP2, SPAG9, B2M, ABTB2, SLC5A3, GLS2, MT2A, B4GALT5, KCNMA1, SEMA5A, FAM162A, MMP12, LPP, HELZ, MRPS6, HYCC1, IGF2BP2,
PIAS1, RUNX1, GPBP1, XPO1, KIF13A, NDRG1, GARS1, HMBOX1, PLOD2, KDM3A, RAB18, VEGFC, PCGF5, UBR5, IFIT1, TNFRSF10B, SEC24A, NAMPT, KMT2E, FBN1, FAM13B, LCOR, CNOT8, WSB1, RAB8B

Decreased expression (100):
- GAPDH (glyceraldehyde-3-phosphate dehydrogenase)
- DCBLD2 (discoidin, CUB and LCCL domain containing 2)
- SPARC (secreted protein acidic and cysteine rich)
- PODXL (podocalyxin like)
- CD44 (CD44 molecule (IN blood group))
- LDHA (lactate dehydrogenase A)
- STC1 (stanniocalcin 1)
- AKAP12 (A-kinase anchoring protein 12)
- TMSB4X (thymosin beta 4 X-linked)
- VIM (vimentin)
- COL1A2 (collagen type I alpha 2 chain)
- LOC112694756 (uncharaterized LOC112694756)
- HSP90AB1 (heat shock protein 90 alpha family class B member 1)
- HSPA5 (heat shock protein family A (Hsp70) member 5)
- MDM2 (MDM2 proto-oncogene)
- HSP90B1 (heat shock protein 90 beta family member 1)
- COL5A2 (collagen type V alpha 2 chain)
- ITGB1 (integrin subunit beta 1)
- SPTBN1 (spectrin beta, non-erythrocytic 1)
- SCD (stearoyl-CoA desaturase)
- POTEF (POTE ankyrin domain family member F)
- PKM (pyruvate kinase M1/2)
- ERRFI1 (ERBB receptor feedback inhibitor 1)
- CTSB (cathepsin B)
- FLNA (filamin A)
- EEF2 (eukaryotic translation elongation factor 2)
- SIPA1L3 (signal induced proliferation associated 1 like 3)
- ASPH (aspartate beta-hydroxylase)
- STAT1 (signal transducer and activator of transcription 1)
- ANXA2 (annexin A2)
- ACTR2 (actin related protein 2)
- CALM2 (calmodulin 2)
- SMYD3 (SET and MYND domain containing 3)
- OPTN (optineurin)
- RPS24 (ribosomal protein S24)
- NUCKS1 (nuclear casein kinase and cyclin dependent kinase substrate 1)
- S100A6 (S100 calcium binding protein A6)
- ADAR (adenosine deaminase RNA specific)
- CAVIN1 (caveolae associated protein 1)
- BNIP3L (BCL2 interacting protein 3 like)
- LAMC1 (laminin subunit gamma 1)
- AKAP9 (A-kinase anchoring protein 9)
- CANX (calnexin)
- EIF4G2 (eukaryotic translation initiation factor 4 gamma 2)
- MYO9A (myosin IXA)
- SQSTM1 (sequestosome 1)
- AHNAK2 (AHNAK nucleoprotein 2)
- IQGAP1 (IQ motif containing GTPase activating protein 1)
- TPT1 (tumor protein, translationally-controlled 1)
- MYH9 (myosin heavy chain 9)
- ARFGEF3 (ARFGEF family member 3)
- PPFIBP1 (PPFIB scaffold protein 1)
- SEMA3C (semaphorin 3C)
- SMC4 (structural maintenance of chromosomes 4)
- DYNC1H1 (dynein cytoplasmic 1 heavy chain 1)
- ARF1 (ARF GTPase 1)
- AVL9 (AVL9 cell migration associated)
- S100A4 (S100 calcium binding protein A4)
- WWTR1 (WW domain containing transcription regulator 1)
- MAP1B (microtubule associated protein 1B)
- ARRDC3 (arrestin domain containing 3)
- CENPF (centromere protein F)
- COL3A1 (collagen type III alpha 1 chain)
- TXNRD1 (thioredoxin reductase 1)
- CLU (clusterin)
- TIMP2 (TIMP metallopeptidase inhibitor 2)
- ANXA4 (annexin A4)
- TFPI (tissue factor pathway inhibitor)
- IFI16 (interferon gamma inducible protein 16)
- TAX1BP1 (Tax1 binding protein 1)
- OSMR (oncostatin M receptor)
- DPYSL2 (dihydropyrimidinase like 2)
- FSTL1 (follistatin like 1)
- FBXL7 (F-box and leucine rich repeat protein 7)
- ARL6IP1 (ARL6 interacting reticulophagy regulator 1)
- DSPP (dentin sialophosphoprotein)
- ITGA3 (integrin subunit alpha 3)
- BMPR2 (bone morphogenetic protein receptor type 2)
- TPM4 (tropomyosin 4)
- DPYSL3 (dihydropyrimidinase like 3)
- AGAP1 (ArfGAP with GTPase domain, ankyrin repeat and PH domain 1)
- TPM3 (tropomyosin 3)
- LOX (lysyl oxidase)
- VEGFA (vascular endothelial growth factor A)
- GOLM2 (golgi membrane protein 2)
- FADS2 (fatty acid desaturase 2)
- ITGA2 (integrin subunit alpha 2)
- TAGLN2 (transgelin 2)
- BPTF (bromodomain PHD finger transcription factor)
- SET (SET nuclear proto-oncogene)
- NID1 (nidogen 1)
- PNISR (PNN interacting serine and arginine rich protein)
- CDC42BPA (CDC42 binding protein kinase alpha)
- SMC5 (structural maintenance of chromosomes 5)
- DDB2 (damage specific DNA binding protein 2)
- CDK6 (cyclin dependent kinase 6)
- EGFR (epidermal growth factor receptor)
- PRKCE (protein kinase C epsilon)
- IRF2BP2 (interferon regulatory factor 2 binding protein 2)
- HLA-C (major histocompatibility complex, class I, C)
